Cisplatin-2 mg/kg in Saline-Rat-Kidney-3d
Rattus norvegicus, Enrichr library DrugMatrix

Set type: genes differentially expressed in rat or human cells and tissues after a compound
Resource: https://ntp.niehs.nih.gov/drugmatrix/

Up-regulated or higher (337):
Abcc4, Acaa2, Acd, Acsl3, Acsm2, Acyp1, Adamts1, Adora3, Adss2, Agrn, Akr1b15, Akr7a3, Alg2, Alpk3, Ankrd13c, Anxa1, Apcs, Arf4, Arl2bp, Asic3, Asxl1, Atf3, Atp1b1, Atp2b1, Atp6ap2,
Atp6v1f, B3galnt1, Baat, Banf1, Bpnt1, Btf3, Btg2, Bzw1, Bzw2, C1qbp, C1qc, C5h1orf210, Calm2, Cand1, Capn15, Card19, Ccl2, Ccl20, Ccl6, Ccng1, Cd14, Cd53, Cd63, Cd74, Cdc42,
Cdh1, Cdkn1a, Cdv3l1, Cebpd, Cela1, Cfl1, Churc1, Ciao2b, Ciapin1, Cib1, Clcn1, Clp1, Cltc, Cltrn, Clu, Cnn3, Col6a3, Cp, Cpt1a, Cr1l, Cstb, Ctsd, Ctsl, Cxcl10, Cxcl11,
Cxxc5, Cyp2e1, Dab2ip, Dapk1, Dcn, Ddc, Ddx27, Ddx50, Decr1, Dennd5a, Dlat, Dnaja2, Dnajc9, Dpys, Dusp2, Dusp7, Dync1i2, Eif5, Emc3, Enc1, Epcam, Ephx1, Eps8, Etnk1, F3,
Faap24, Farsb, Fat1, Fcf1, Fcgr3a, Fgl2, Fkbp1a, Fth1, Gadd45a, Gadd45gip1, Gda, Ghdc, Gk, Glod5, Glyatl2, Gpnmb, Gpx2, Gpx3, Gspt1, Gsta2, Gstm1, Gsta3, Gstp1, Hadh, Hadhb, Hand1,
Havcr1, HIAT1, Hif1a, Hmga2, Hmgn1, Hmox1, Hnrnpa1, Hprt1, Hrg, Hspa5, Hspe1, Ibsp, Id3, Ifrd1, Igfbp3, Il33, Immt, Inhbe, Irf1, Irf2bpl, Isca2, Itprid2, Ivns1abp, Katnbl1, Kcna2,
Kifap3, Klf6, Pnp, Kmt2b, L3mbtl2, Lage3, Laptm4b, Lcn2, Ldha, Ldhal1, Lgals3, Lgals3bp, Lig4, LOC120101643, LOC120102456, LOC494529, LOC685548, Ltbp4, Lypla2, Lyplal1, Lyz2, Macroh2a1, Maf, Man2c1, Map3k12,
Marchf6, Mat2b, Mdfic, Mdh2, Med1, Mfn2, Mgat3, Mgp, Mgst1, Minpp1, Mmp2, Mrpl17, Mrpl43, Mrps5, Mtpn, Myh9, Nat8f3, Ndel1, Ndufb11, Nfe2l2, Nipsnap1, Nlgn2, Nme1, Nme2, Npm1,
Nptxr, Nqo1, Nr1h4, Pabir1, Pacc1, Palm2akap2, Pan3, Papss1, Pcbp1, Pck1, Pecr, Perp, Pgam1, Pgk1, Phlda3, Pklr, Plac8, Plat, Plk2, Plpbp, Plpp3, Pnrc1, Popdc2, Ppp1cb, Ppp4r3a,
Prkci, Prps1, Psma1, Psma6, Psmb10, Psmd3, Psme1, Psme2, Ptcd3, Ptpn11, Pts, Rab5if, Ran, Rarres2, Rbbp7, Rbis, Rbm3, Rbm39, Rbp1, Rela, Rfk, RGD1561181, RGD1563521, Rheb, Rhoc,
Rin2, Rnps1, Rpl23, Rpl6, Rps11, Rps17, Rps19, Rps20, Rps3a, Rps6, Rps8, Rpsa, Rrp7a, RT1-Da, Samd9, Scn4a, Sdcbp, Sec11a, Selenof, Serpini2, Sert1, Slc34a2, Slc38a2, Slc4a4, Smad5,
Snrpel1, Snx5, Sod2, Son, Sorbs1, Spp1, Spp2, Sptbn1, Srm, Srsf11, Srsf5, Srxn1, Ssr2, Stat3, Stradb, Sub1, Suclg1, Sulf2, Tacr1, Tagln, Tagln2, Tceal8, Tgif1, Timm23, Tmed9,
Tmem252, Tnf, Tnfrsf12a, Tnfsf13, Tns1, Tpm4, Tpt1, Trappc13, Tsc22d1, Tsc22d4, Tuba1b, Tubb4b, Txnip, Tyrobp, Ube2b, Ube2v2, Ugdh, UGT1A6, Uhrf2, Usp14, Vdac3, Vdr, Vegfa, Vim, Vmp1,
Vps29, Vps51, Vps72, Wls, Xpo1, Ywhah, Zeb1, Zfand6, Zfp36, Zfp36l1, Zfp36l2

Down-regulated or lower (263):
Mob2, Ndufv2, Add3, Cisd3, Ltap1, Gclc, Haao, Hexa, Nudt16l1, Cox5a, Btbd2, Cdo1, Hacl1, Tmem223, Mpc1, Lias, Defb1, Ndufs7, Bri3, Atp5mc2, Mrpl16, Ndufb10, Ypel3, Septin4, Ppp1r1a,
Ces1c, Slc3a1, Psph, Umod, Lamp1, Bola1, Fahd2a, Kctd6, Gng13, Fuom, Hspa8, Rbpms2, Tbca, Gss, Prph, Pfdn1, Itm2c, Slco1a8, Msrb1, Atp5f1a, Ndufb8, Igfbp5, Crtap, Psmc2, Atp5mc1,
Ahcy, Aspa, Nudt4, Isoc2b, Hsbp1, LOC103690178, Cryab, Slco1a1, Tmem147, Mrpl28, Acsl4, Glb1, Mrfap1, Tff3, Dio1, Selenop, Atp6v1h, Rbm8a, Slc29a3, Anapc5, Atp5f1d, Arpc1a, Glul, Calb1, Akr1b1,
Thnsl2, Eci3, Bckdhb, Espn, Isyna1, Clybl, Cisd1, Dpp4, Sod1, Pgrmc1, Cope, Slc19a1, Amfr, Sparc, Atp5mc3, Use1, PTHR1, Mrps23, Nrep, Lmbrd1, Bsg, C13h1orf116, Tmem14c, Mpp1, Anpep,
Cxcl12, Gatm, Hnmt, Mcrip2, Nop53, Oplah, Fmo3, Ciao2a, Krt7, Sdhd, Nit1, Agxt2, Rps15, Kifc1, Ldhd, Ybx1, Cuta, Atp6v0e2, Akr1a1, Stmp1, Anapc2, Serf2, Osgin1, Tmlhe, Csad,
Abhd14a, Apoe, Kdelr1, Acat1, Uba2, Rab17, Slc22a2, Rab29, Prdx2, Ndufaf8, Ldhb, Eef2, Sdc2, Bach1, Prss8, Atp6v1c1, Bex3, Sgta, Fbln5, Rnaset2, Sat2, Fbxw5, Acadl, Crat, Tmem256,
Abhd14b, Bnip3l, Scnm1, Naxe, Acads, Sdhb, Smpd1, Sumo3, Plcg1, Slc7a12, Fam20c, Mcee, Oxa1l, Iah1, Sae1, Odc1, Atp5f1c, Cryz, Fam120a, Atp6v0b, Ndufb5, Dpp7, Anapc11, Ndufb7, C18h18orf32,
Slc22a18, Cox17, Psmb3, Usp3, Hsd11b2, Dcxr, Adam15, Fxyd2, Sult1c2a, Gamt, Slc25a30, Echdc2, Anp32a, Cox19, Cdc50a, Gucy1b2, Tollip, Pttg1ip, Inmt, Dus1l, Paxx, Slc2a5, Me1, Vkorc1, Slc22a12,
Tst, Rpl10, Cycs, Nherf1, Fbp1, Apoo, Prodh2, Klk1b3, Dhrs1, Gsr, Park7, Slc17a5, Prxl2b, Alas2, Cox7a2l, Mrpl9, Mpnd, Txn1, Mesd, Slc6a18, Lhpp, Aspg, Pah, Cndp1, Gclm,
Ctdsp1, Slc25a3, Acy1, RGD1565889, Mgat4b, Egf, Aif1, Fahd1, Grhpr, Dhx38, Bkgd, Mccc1, Psme4, Echs1, LOC302085, Trappc6a, Coa5, Atp5po, Pkig, Aadat, Khk, Bckdk, Rpl12, Samm50, Acss2,
Cox7b, Eef1b2, Copz1, Macrod1, Cth, Galnt11, Hbs1l, Pdzd11, S100a1, Taldo1, Uap1l1, Pccb, Pgap6
